Set: BRD-K92301463_-666_HCC515_6.0_h_10.0_um
Species: Homo sapiens
Database: Harmonizome dataset LINCS L1000 CMAP Signatures of Differentially Expressed Genes for Small Molecules
Set type: small molecule perturbation
Association: gene-small molecule associations by differential expression of gene following small molecule perturbation
Measurement: gene expression by L1000 assay

Increased expression (43):
HSPA6, DUSP5, 1060P11.3, HMOX1, TCTA, PPP1R15A, PHLDA1, CXCL8, HSPA1A, MAFB, STX1A, TKT, TUBB2A, DUSP6, FOSB, GEM, FOS, SNX10, DNAJB1, NRIP1, PHLDA2, BHLHE40, TXNRD1, KLF4, ME1,
EGR1, PLIN2, SATB1, EGR3, CTSL, SERPINB3, SERTAD2, SOX9, FASTKD5, JUN, JUNB, G6PD, IL1RN, UCHL1, RGS2, KYNU, GCLC, ATF3

Decreased expression (16):
PEG10, CDH11, CALB1, VTCN1, SCUBE2, CPA3, CYBA, HOXA5, NEBL, CHAC1, EFEMP1, ID1, INPP5A, GSTM3, NUAK1, ASS1
